# Sorted Nrn1 Effector Treg GSE121907 1

Organism: Mus musculus
Source: Enrichr library RNAseq Automatic GEO Signatures Mouse
Set type: genes differentially expressed between conditions of a GEO RNA-seq study

Up-regulated or higher (250):
5730507C01Rik, A3galt2, A730015C16Rik, Abcd4, Acss1, Actl6b, Adam1a, Adamts2, Aire, Akap5, Aldh1a2, Amigo3, Amotl1, Angptl7, Arhgap12, Arid3b, Arl5c, Atad2b, Atf7ip, Atp8b4, B3gat2, Bach2, Bbs5, Bicdl1, Btla,
C130074G19Rik, Cacna1e, Catsper2, Ccdc62, Ccdc73, Cenpc1, Chd5, Chkb, Ckm, Col26a1, Cpne4, Cpne8, Csdc2, Cxcr2, D630045J12Rik, Dcst2, Disp1, Dlec1, Drp2, Ebf1, Elk4, Eml1, Eml5, Epdr1, Eps8l1,
Ercc6, Exd1, F10, Fam209, Fam227a, Fbxl22, Ffar1, Fgd4, Fmo1, Foxn3, Foxp1, Fsbp, Gan, Gapdhs, Gdi1, Gimap6, Gja8, GM10040, Gm11879, Gm13199, Gm13323, Gm14137, Gm14288, Gm14308, Gm16184,
Gm17131, Gm17132, GM17555, Gm18451, GM21897, Gm29609, Gm42669, Gm42927, Gm43064, Gm43540, Gm43960, Gm44578, Gm45038, Gm45062, Gm45140, Gm4707, Gm5403, Gm6480, Gm6611, Gm6902, Gm8935, Gm9083, Gm9208, Gm9311, Gm9396,
Gpc2, Gpd2, Gsg1l, Gtpbp2, Gvin-ps5, Gvin-ps6, Gvin1, Gvin2, Gvin4, H2-T10, Hsd3b2, Ifi44, Ifitm7, Il17ra, Il17rb, Ing4, Insyn2b, Jam3, Kat2b, Kin, Ktn1, Lcor, Lcorl, Mamdc4, Map3k1,
Mast1, Mboat1, Mcts2, Mcu, Mdga1, Medag, Mettl4-ps1, Mlxipl, Mplkipl1, Mpp3, Mroh2a, Mtss2, Ncoa3, Noct, Nop56, Nopchap1, Noxred1, Nyx, Ocstamp, Onecut3, Or2y7, Oscp1, P2rx5, Pakap, Pank4,
Pdcd5-ps, Pde1b, Pde3b, Pex11g, Pgam2, Pigr, Pik3r5, Pkd1l3, Plag1, Polg2, Pomt1, Ppfia1, Ppp1r3b, Ppp2r3d, Prdm9, Prkab2, Prkag2, Prom1, Proser3, Psg23, Psme2b, Pstk, Rab27b, Rab3c, Rag2,
Ralgps2, Rasl11b, Rbbp6, Rbm8a2, Relch, Rgs11, Sag, RP23-417L14.6, RP23-67F4.3, RP24-445L16.4, Rpl12, Rpl30-ps10, Rps11-ps1, Rps8-ps4, S100a3, Saa3, Sacs, Samd9l, Scai, Sdk2, Sec24a, Sertad1, Sfrp2, Sfxn1, Sgip1,
Skint4, Slc16a4, Slc18a2, Slc25a18, Slc35d1, Slc36a3, Slc38a6, Slc60a1, Slc7a4, Smim40-ps, Smtnl2, Snap91, Snhg11, Snhg16, Sqle, Srsf6, Stox1, Tdrp, Terf1, Tet2, Tigd3, Tincr, Tmc4, Tmem253, Tmem72,
Traj18, Traj2, Trib2, Trip11, Ube3d, Vamp2, Vmn1r-ps128, Vmn1r65, Wdr72, Wnt4, Xlr3b, Xlr4c, Yod1, Yy2, Zc3h7a, Zcrb1, Zdhhc8, Zfas1, Zfp292, Zfp473, Zfp488, Zfp788, Zfp820, Zfp964, Znrf3

Down-regulated or lower (250):
Rab32 C1ra Ldaf1 Ctse Cep15 2900026A02Rik Spata6l Laptm5 Taf9b Actr3-ps Plxnb2 Ca1 Gm10443 Tjp2 H2ac13 H2-Eb1 Ece1 Pfn2 Gm7331 Rpl10 Pcgf2 Rab31 Rdh12 Nfic Gm6451
Serpinc1 Tst Il4i1 Plekha4 Trgc2 Rab19 Vrk2 Sdhaf4 Rpa3 Plpp1 Lipt2 Vamp5 Vsig10l Ccr4 Rgs9bp Cep112 Nlrp1a Rpl27-ps1 Cd81 Lima1 Pde11a Ccdc112 Tubb1 Bphl Fam107a
Itpripl2 Glb1l Tmod1 Atp6v1a Rsrc1 Als2 Ppbp Rab23 Decr2 Ifi30 Arhgap31 Zswim5 Evi2b Mettl26 Nrn1 H4c18 Eola1 Nfe2 F8 Gatm Btk Lrrn4cl Mmp14 Mrnip Xcr1
Capns1 Trav7-6 Zfp768 Maneal Ucp2 Sema6b Gm12895 Gm12854 Efr3b Sting1 Nhlrc1 Borcs6 Ormdl1 Gm29216 Plekho2 Csnk2b Asb2 Itgb1 Cav2 Ctnna1 Cfap74 Pagr1a Rps10-ps2 Capg Calhm2
Mix23 Pxdc1 Rubcnl Tlr2 Vwa3b S100a6 Kcnc3 Pelo Ggt5 Rcc1 Maged1 Acp2 Bola2 Flt1 GM28046 Ribc1 Igkv5-39 Mt2 Ntf5 RP23-402O17.1 Prrt4 Trav21-dv12 Trav6d-5 Gna15 Opn3
H2-Ab1 Ptrh2 Mrpl16 Gm20403 Slc4a5 Rpl15-ps5 Slc75a1 Bscl2 Rpgrip1l Eci2 Tmem106a Pou4f1 Trgc1 Cebpd Ap1s2 Rps7-ps3 Gm8399 Nup93 Tlr3 Kctd14 Ctnnd1 Lap3 Cfap126 Zfyve9 Prrx1
Coro1b Ttll12 Fut4 Tnfsf14 Dmwd Rnasek Sh3tc1 Egr2 Gm6139 Gas2 Zbtb42 Rpl5-ps1 Yipf3 Ltbr RP23-325D10.3 Lcp1 Smpdl3a Eif4a-ps4 C3 Snx33 Gm9923 Klrk1 Tor3a Golph3l H4c9
Thrb Enpp2 Acot13 Tbc1d7 Snrnp35 Laptm4a Ppat Tmem255a Gm8203 Gabarap Ccdc69 Zyx Ago4 Snx21 H2-T7 Zfpm1 Gaa Cirsr Optn Slc9a9 Syna Vwf Gm3222 Clcc1 Acsf2
Slc16a11 Gm28900 Cd38 Igf2bp2 Gm12286 Mesd Tgm4 Tpt1-ps5 Csf3r Slco5a1 GM20425 Thbs1 Angptl2 S100a1 Nr2f6 H3c1 Plbd2 Slc35a2 Cntln Adss1 Dagla Erc1 Gm12896 Dact2 Cfap418
Vnn3 Csnk2a1-ps3 Zcchc3 Rtl8b Rps23-ps2 Map7d1 Lrrk1 Aifm2 Pdzk1ip1 Smim10l1 Tmtc3 Fbxl2 CAAA01147332.1 Sgsh Itgal Taf6l Tbc1d25 H2-Aa Mcfd2 Eif1ad Tmem51 Matn2 Axl Fam131a Cd109

Study: GSE121907
